# 24hr cyclophosphamide

Organism: Rattus norvegicus
Source: Enrichr library TG GATES 2020
Set type: genes differentially expressed in rat or human cells and tissues after a compound
Resource: https://toxico.nibiohn.go.jp/english/

Genes (294):
Parp12 Slc2a5 Adamts9 Apoa4 Id1 Igf1r Dsc2 Smad7 Pttg1 Ccne2 Bdh2 Osgin1 Decr1 Tspo Ripk4 Rpa2 Serpina6 Tasor Zfp212 Tmem131 Akr1b7 Nrep Slfn5 Prlr Nfe2l2
Lpin1 Tkfc Acvr1c Cxcl11 Sh3bgrl2 Ppp2r1b Popdc2 Cyp4a8 Neurl1 Ppp2r5e Nfia Ablim1 Usf2 LOC102555400 Stxbp6 Omd Khk Trim36 Slc22a5 Irgm2 Olr59 Tsc22d3 Parpbp Arhgap11a Slc43a2
Scd Asph Dcp2 Lypd1 Acaca Glyatl2 Aspa Zfp697 Hycc2 Tnfsf13 Jam2 Aifm2 Top2a Mcpt1 Cdk1 Acly Ptpn12 Yeats4 Tmed3 Trim59 Cited2 Cyyr1 Hmmr Rab30 Got1
Slc45a3 Bcl2l11 Slc22a8 Phf12 Eif2ak2 Tacc3 Prkag2 Crem Parp14 Id3 C1h19orf12 Ifit3 Cyp2f4 Erg28 RGD1559600 Helz2 Rgs5 Pik3ap1 Slc4a4 Abracl Abcd3 Mdh1 Prpf4b Slc30a1 Mitd1
Ets2 Smoc1 Pla2g12a Ca3 Bkgd Fads2 Wee1 Il33 Bckdk Cdc42ep4 Pmepa1 N4bp1 Kif23 Apol9a Tap1 Akr1c3 Ablim3 Thrsp Acbd6 Whamm Pde3b Itgav Tcf19 Coq10b Spon2
Gbe1 Spring1 Fbxo33 Fmo5 Acadsb Net1 Fxyd1 Sdr42e1 Pprc1 Tmem163 Slc6a6 Hsdl2 Mkrn1 Snrpb2 Pygl Slc6a9 Gde1 Pkp2 Pfkfb1 Mbnl2 Crot Tom1l2 Lipa Sult2a6 Trim24
Slc13a4 Pklr Igtp Fggy Map7d1 Akap1 Cldn10 Cbfb Cdc20 GM4961 Fabp5 Smim1 Gclc Arhgef3 Igf2bp3 Irf1 Onecut2 Gpt Gbp2 Igsf11 Tmem64 Sik2 Ccdc117 Cdc50b Sub1
Cebpb Cpne8 Cmtm6 Rnf213 Lbp Stra6l Tor3a Wwc1 Hamp H6pd Tmem33 Nqo1 Agpat3 Dsg2 IRGM1 Ash1l Paqr9 Zfp655 Ankrd33b Aen Icoslg Ugt2b1 LOC102546784 Cnksr3 Wwc2
Me1 Elovl5 Foxh1 Apobec1 Plin2 Avpi1 Cxxc5 Pmvk Psme4 Insig1 Ier5 Mertk Nampt Dab1 Prmt2ip Spc24 Eci1 Aldh1a7 Vwa8 Nfx1 Ppm1k Mtmr12 Dtx3l Slc8a1 Ifit2
Cyp26b1 Thnsl2 Ikzf5 Ccnd1 Tbcel Dusp1 Ethe1 Tnfaip2 Kif11 Azin2 Rhbdf1 Ston2 Otub2 Zfp654 Flvcr2 Pcdh18 Slc16a12 Sds Cyp4v3 Nusap1 Tkt Rcan1 Tat Fam135a Lcmt1
Ahsp Elovl6 Kif20b Nuf2 Eeig2 Rtp3 Zfp189 Tef Spidr Rnf152 Wsb1 Hes6 Fasn Dst Pnpla3 Rtp4 Aurkb Rnf114 Cyp7a1 Acmsd Pptc7 Id2 Irf9 Pdk1 Adcy6
Nfix Cmpk2 Pde4dip R3hdm2 Spink1 Pigy Lrtm2 Slc16a10 Slc39a4 AMD2 Apbb3 Slc46a1 Ing1 Slbp Ctf1 Clic2 TRIM30E-PS1 Adar Ripk2
